Gene set: Ssns monogenic causes, PMC6361778 (Table1)
Species: Homo sapiens
Database: Enrichr library Table Mining of CRISPR Studies
Study: PMC6361778
Set type: hits from tables of published CRISPR screens

Genes (13):
EMP2, TNS2, NPHS1, EXT1, DLC1, KANK1, ITSN1, ITSN2, FOXP3, KANK2, MAGI2, PLCE1, CDK20
